# CPC002 HA1E 24H-BRD-K80334323 (norethynodrel)-10.0

Organism: Homo sapiens
Source: Enrichr library LINCS L1000 Chem Pert
Set type: genes differentially expressed after treatment with a drug or compound
Resource: https://clue.io/

Up-regulated or higher (121):
- ABAT (4-aminobutyrate aminotransferase)
- ABCA1 (ATP binding cassette subfamily A member 1)
- ABCB6 (ATP binding cassette subfamily B member 6 (LAN blood group))
- ACAA2 (acetyl-CoA acyltransferase 2)
- ANK1 (ankyrin 1)
- AOX1 (aldehyde oxidase 1)
- APEH (acylaminoacyl-peptide hydrolase)
- APMAP (adipocyte plasma membrane associated protein)
- ATN1 (atrophin 1)
- ATP1B1 (ATPase Na+/K+ transporting subunit beta 1)
- ATP6V0E1 (ATPase H+ transporting V0 subunit e1)
- BRD3OS (BRD3 opposite strand)
- CCDC30 (coiled-coil domain containing 30)
- CDC14B (cell division cycle 14B)
- CDH3 (cadherin 3)
- CEP76 (centrosomal protein 76)
- CHAC1 (ChaC glutathione specific gamma-glutamylcyclotransferase 1)
- CPD (carboxypeptidase D)
- CTNNAL1 (catenin alpha like 1)
- CXCR4 (C-X-C motif chemokine receptor 4)
- CYP2E1 (cytochrome P450 family 2 subfamily E member 1)
- DEFB1 (defensin beta 1)
- DNAJB4 (DnaJ heat shock protein family (Hsp40) member B4)
- DUSP11 (dual specificity phosphatase 11)
- DYNLT3 (dynein light chain Tctex-type 3)
- ECPAS (Ecm29 proteasome adaptor and scaffold)
- ELOVL6 (ELOVL fatty acid elongase 6)
- ENPP1 (ectonucleotide pyrophosphatase/phosphodiesterase 1)
- ETF1 (eukaryotic translation termination factor 1)
- ETS1 (ETS proto-oncogene 1, transcription factor)
- FERMT2 (FERM domain containing kindlin 2)
- FOXM1 (forkhead box M1)
- GCLC (glutamate-cysteine ligase catalytic subunit)
- GNRHR (gonadotropin releasing hormone receptor)
- GPATCH8 (G-patch domain containing 8)
- HLA-DRA (major histocompatibility complex, class II, DR alpha)
- HSPG2 (heparan sulfate proteoglycan 2)
- HTR5A (5-hydroxytryptamine receptor 5A)
- HUNK (hormonally up-regulated Neu-associated kinase)
- HUS1 (HUS1 checkpoint clamp component)
- IGFALS (insulin like growth factor binding protein acid labile subunit)
- IGHMBP2 (immunoglobulin mu DNA binding protein 2)
- IL6ST (interleukin 6 cytokine family signal transducer)
- IMPG1 (interphotoreceptor matrix proteoglycan 1)
- ITCH (itchy E3 ubiquitin protein ligase)
- ITGA4 (integrin subunit alpha 4)
- ITGB1BP1 (integrin subunit beta 1 binding protein 1)
- IVD (isovaleryl-CoA dehydrogenase)
- KARS1 (lysyl-tRNA synthetase 1)
- KAT8 (lysine acetyltransferase 8)
- KCND3 (potassium voltage-gated channel subfamily D member 3)
- KCNJ5 (potassium inwardly rectifying channel subfamily J member 5)
- KCNQ1 (potassium voltage-gated channel subfamily Q member 1)
- KCNS3 (potassium voltage-gated channel modifier subfamily S member 3)
- KIAA0319L (KIAA0319 like)
- KLHL9 (kelch like family member 9)
- KRT4 (keratin 4)
- LAMC3 (laminin subunit gamma 3)
- LAMP2 (lysosome associated membrane protein 2)
- LDLRAP1 (low density lipoprotein receptor adaptor protein 1)
- LETM1 (leucine zipper and EF-hand containing transmembrane protein 1)
- LGALS8 (galectin 8)
- LOC145678
- MAPRE3 (microtubule associated protein RP/EB family member 3)
- MEAK7 (MTOR associated protein MEAK7)
- MLEC (malectin)
- MOG (myelin oligodendrocyte glycoprotein)
- MPZL1 (myelin protein zero like 1)
- NFKBIA (NFKB inhibitor alpha)
- NOP56 (NOP56 ribonucleoprotein)
- NPAS2 (neuronal PAS domain protein 2)
- NPHS1 (NPHS1 adhesion molecule, nephrin)
- NPR1 (natriuretic peptide receptor 1)
- NPRL3 (NPR3 like, GATOR1 complex subunit)
- NR4A2 (nuclear receptor subfamily 4 group A member 2)
- NRIP3 (nuclear receptor interacting protein 3)
- NRXN2 (neurexin 2)
- OSBPL7 (oxysterol binding protein like 7)
- P2RY13 (purinergic receptor P2Y13)
- PATJ (PATJ crumbs cell polarity complex component)
- PAX4 (paired box 4)
- PCBD1 (pterin-4 alpha-carbinolamine dehydratase 1)
- PDE4DIP (phosphodiesterase 4D interacting protein)
- PGGT1B (protein geranylgeranyltransferase type I subunit beta)
- PLCE1 (phospholipase C epsilon 1)
- PLPBP (pyridoxal phosphate binding protein)
- PPP6R1 (protein phosphatase 6 regulatory subunit 1)
- PRAF2 (PRA1 domain family member 2)
- PRKG1 (protein kinase cGMP-dependent 1)
- PRPF18 (pre-mRNA processing factor 18)
- PSG3 (pregnancy specific beta-1-glycoprotein 3)
- PTMA (prothymosin alpha)
- RENBP (renin binding protein)
- RNF167 (ring finger protein 167)
- SERPINA6 (serpin family A member 6)
- SLC27A3 (solute carrier family 27 member 3)
- SNAP25 (synaptosome associated protein 25)
- SNX11 (sorting nexin 11)
- SOS2 (SOS Ras/Rho guanine nucleotide exchange factor 2)
- SPICE1 (spindle and centriole associated protein 1)
- ST8SIA2 (ST8 alpha-N-acetyl-neuraminide alpha-2,8-sialyltransferase 2)
- SYNRG (synergin gamma)
- TAF6 (TATA-box binding protein associated factor 6)
- TAFAZZIN (tafazzin, phospholipid-lysophospholipid transacylase)
- TAPBPL (TAP binding protein like)
- TBC1D1 (TBC1 domain family member 1)
- TJAP1 (tight junction associated protein 1)
- TM9SF1 (transmembrane 9 superfamily member 1)
- TMEM161A (transmembrane protein 161A)
- TNFRSF9 (TNF receptor superfamily member 9)
- TOMM34 (translocase of outer mitochondrial membrane 34)
- TXNRD1 (thioredoxin reductase 1)
- UBR7 (ubiquitin protein ligase E3 component n-recognin 7)
- WASHC3 (WASH complex subunit 3)
- WFDC8 (WAP four-disulfide core domain 8)
- YME1L1 (YME1 like 1 ATPase)
- ZBTB24 (zinc finger and BTB domain containing 24)
- ZNF33B (zinc finger protein 33B)
- ZNF362 (zinc finger protein 362)
- ZNF493 (zinc finger protein 493)
- ZNF783 (zinc finger protein 783)

Down-regulated or lower (79):
B4GALT7, COL8A1, BTC, ABCF3, GGA1, PPP1R17, DEPDC1, SPX, ZNF83, RNH1, GOLPH3L, LST1, ST3GAL5, CEP135, CSH1, ESRRA, ANXA11, PRKAR1B, EEF1D, EHD1, ARPP19, NOP14-AS1, BLNK, ZNF821, NTRK2,
AP1M2, ZNF91, ARHGEF2, ABHD2, FDPS, PRB1, C6orf62, BNC2, CAT, PLEKHJ1, HLTF, AHNAK, DPYD, PPIG, DNAJC4, PVRIG, AGAP2, CELSR3, AKR1C1, MAST2, ABLIM1, ZNF862, HEBP1, PUM2, DDR2,
ADCY2, REX1BD, PPP2R3C, NFIL3, ATP4A, ACRV1, AREG, DEPDC5, HLF, BGN, RPP38, RAD54L2, EPB41L1, CIB2, EIF4EBP1, APRT, ESS2, DHRS2, DICER1, CLDN7, DSCR4, BABAM2, COLGALT2, GJB5, APC2,
BEX4, CCDC33, NT5DC2, HHEX
